PRKACA.ROCK1 CPC005 HCC515 6H:BRD-K77793136-003-02-2:10
Homo sapiens, KEA3, L1000FWD kinase drug targets library

Content: genes that change under drugs that target the kinase (L1000)

Genes (428):
ABHD2, ABLIM1, ACE2, ACTB, ADAM9, ADGRA2, ADRB2, AGR2, AHNAK2, AK4, AKIRIN1, AKR1B1, ALDH1A3, ALDH8A1, ALOX5AP, AMD1, AMPD3, ANG, ANGPT2, ANXA2, ANXA2P2, ANXA6, AOC1, AREG, ARG1,
ARPP19, ARPP21, ASAP2, ASCL1, ATG3, ATP1A2, ATP5MC1, ATP6AP2, AZGP1, B3GNT2, BAX, BCHE, BGN, BHMT2, BID, BLCAP, BTG1, C7, CALCA, CALM3, CAP2, CAPG, CASP2, CAST, CBR3,
CCN2, CD24, CD320, CD40, CDA, CDC50B, CDKN1A, CELF2, CFB, CFD, CHI3L1, CHI3L2, CHIC2, CHL1, CITED2, CLCA2, CLIC4, CLU, COBLL1, COL3A1, COL4A6, COMP, CORO1A, CPE, CRIM1,
CRIP1, CRYL1, CST7, CTBP1, CTSG, CTSH, CXCL10, CXCL13, CXCL8, CYBA, DACH1, DCN, DCUN1D4, DDC, DEFA4, DEFB1, DEGS1, DKK1, DKK3, DLC1, DMBT1, DNAJB1, DNAJC15, DNM3, DNMT3B,
DOCK4, DPP4, DPYSL2, DUSP6, EFHD1, EIF4B, EIF5A, EMP1, ENPEP, EREG, EYA1, FABP5, FABP7, FAM13A, FBN2, FBXO11, FBXO2, FCGR2A, FGF13, FGFR4, FHOD3, FKBP4, FMOD, FN1, FOXF1,
FRZB, FXYD2, FXYD3, FXYD6, GALNT14, GATA3, GCH1, GEM, GGT1, GNL3L, GNLY, GOLGA4, GPC3, GPM6B, GPX3, GSTA1, GZMB, H1-0, HACD2, HBB, HBE1, HDDC2, HLA-B, HLA-C, HLA-DQB1,
HLA-E, HLA-G, HMG20B, HNRNPA3, HNRNPH1, HNRNPL, HOXC10, HPCA, HPCAL1, HSP90AB1, HSPA1A, HSPA6, HSPH1, ID1, ID3, IFI27, IFIH1, IFIT1, IFRD2, IGF1, IGF1R, IGF2BP3, IGFBP2, IGFBP5, IGFBP7,
IGHM, IGKV1-5, IGKV4-1, IGL, IL2RG, IL7R, IMPA2, INHBA, IRS2, ISG15, ITPRID2, IVNS1ABP, KCNAB1, KCNJ16, LAMC2, LBH, LDB2, LEF1, LGALS2, LGALS3BP, LIMA1, LIMS1, LITAF, LMNB1, LMO3,
LPIN1, LPIN2, LRP2, LRRC17, LRRN3, LUC7L3, LUM, LY6E, LYZ, MAFF, MAGI2, MAN1A1, MAP7, MAPT, MARCHF3, MARCHF6, MEIS2, MFAP5, MMD, MMP8, MOXD1, MPO, MRPL20, MSLN, MSRB2,
MST1R, MT1M, MTHFD1, MTSS1, MTUS1, MUC16, MUC5B, MX1, MXRA7, MYBL1, MYO1B, MYO1E, MYO5C, MZB1, NADK, NDRG2, NDUFA3, NEAT1, NEBL, NFATC3, NGRN, NIBAN1, NID2, NKX2-2, NPAS2,
NPC2, NR1D2, NR4A2, NRCAM, NRIP1, NTRK2, NTRK3, OAS1, OAS3, OLFM1, OXTR, P3H2, PAPSS2, PBX1, PBX3, PCDH9, PDE4B, PDLIM5, PDZD2, PDZK1, PEG10, PENK, PFKFB3, PIP, PKIA,
PLA2G2A, PLAC8, PLEKHM1, POLR1D, PON2, PON3, PPIB, PPP1R16B, PPP2R3C, PPP2R5E, PPP3CA, PRAME, PRG2, PRKACB, PROM1, PRR7, PRRC2C, PRTN3, PSMD2, PSPH, PTHLH, PTK2, PTMA, PTN, PVALB,
QKI, QSOX1, RAD23B, RAD51C, RAPGEF5, RBFOX1, RBMS1, RBP1, RBPMS, RCAN1, RCAN2, RHOB, RHOBTB3, RIDA, RIN2, RNASE3, ROBO1, RPL38, RPS26, RPS5, RPS6KA5, RRP8, RRS1, RTN1, RUBCNL,
S100A10, S100A11, S100A12, S100A8, S100P, SAMD4A, SATB2, SC5D, SDC2, SDCBP, SEC22B, SELENOP, SEMA6A, SEPTIN9, SERPINA3, SERPINA5, SERPINA6, SERPINE1, SERPINE2, SERPINF1, SESN1, SFN, SH2D1A, SHB, SIK1,
SINHCAF, SKAP2, SKIC8, SLC12A2, SLC16A1, SLC16A3, SLC26A3, SLC27A2, SLC2A3, SLC2A4RG, SLC37A4, SLC39A8, SLC3A1, SLC5A6, SLC75A1, SNAP23, SNAP25, SNN, SOX9, SPAG9, SPARCL1, SPEN, SPHK1, SPOCK2, ST6GAL1,
STAT1, STATH, STC1, STEAP1, SV2C, TAC1, TAF10, TBC1D8, TBX3, TCEAL2, TCF4, TCFL5, TENM1, TFF3, TFPI2, TGFBI, TGFBR3, THBS2, TLCD3A, TLE1, TM4SF1, TMEM176A, TMEM176B, TMEM47, TNFAIP2,
TNFRSF11B, TNS3, TOB1, TPBG, TPPP3, TRAPPC4, TRIM29, TSPAN12, TSPAN7, TTC3, TUSC3, TWIST1, TXNIP, TYMP, UBE2E3, UBE2S, UBE3B, UNC13B, UQCRH, USH1C, VDAC1, VNN1, VTCN1, WARS1, WIPI1,
WSB2, ZBTB20, ZHX2
